# SSBP1

Organism: Homo sapiens
Source: CM4AI KOLF21J CRISPRi Gene Perturbation Atlas, Harmonizome

Up-regulated genes (263):
ADAM7 AGAP4 AIPL1 AKAP5 ALDOB ALOX15 ALOX5 ALPK1 AMHR2 ANKRD22 ANKRD61 ANKRD65 ANKS6 AOC3 APLNR APOB APOD ARL13A ASAH1 ASB12 ASB9 BEND7 BNC1 BRIP1 BTBD16
BUB1 C17orf113 C2orf66 C2orf78 CABCOCO1 CATSPERH CBLN3 CCDC170 CCDC196 CCDC28B CCER2 CCN2 CCR7 CD160 CD300A CD99L2 CDS1 CEBPD CES4A CFAP107 CFHR4 CGAS CHRM4 CHRND CIMIP4
CLC CNTN6 COL20A1 COX8C CREB3L3 CRYBB2 CSAG3 CSTA CT55 CTSF CXCR5 DCUN1D1 DENND6A DES DHX9 DNAJC5B DUSP9 DYNC1H1 EBF2 EDN3 EEF1A1 ERICH6B EVPL F11 FABP12
FADD FAM131C FAM167B FAM222B FAM81B FANCD2 FBXL8 FIMP1 FOXN4 FPR1 FRK FXR1 FYRD1 GC GCM2 GDF7 GFY GJB6 GLUD2 GNRHR GOLGA6L4 GPR179 GPRC5D GUCY2D H2BW1
H3-4 HEMGN HES3 HMGCLL1 HSPA1L HSPH1 HTD2 HTR3C ICAM4 ICAM5 IL1R1 IL21R IL5 INSRR ISL1 ITGB3 ITGBL1 KAT6B KATNAL2 KCNK4 KCNN4 KCTD4 KIF12 KIF19 KLHDC1
KLHDC7B KLHL33 KRT14 LGI1 LHFPL7 LHX5 LMX1B LOC124906010 LRRC24 LRRC43 LRRC46 LY6S MBOAT4 MFAP3 MGAT4D MMP10 MPIG6B MSX1 MT1F MYOCD MYOZ2 NAA11 NFASC NMUR1 NOD2
NOTCH4 NOTUM NR0B1 NTRK1 ONECUT3 OR2A1 OR2A5 OR5V1 OSR2 OTP OTUD6A P3H1 PABPC1L2B PADI6 PAPOLB PAX8 PCDH8 PCDHA3 PCDHGA2 PENK PEX2 PEX5L PGR PHKA2 PIGP
PLA2G10 PLEK2 PNLIPRP1 POTEI PPP1R27 PRKG2 PRM1 PTH1R PTX3 RAB37 RAB4A RFPL3 RGS11 RGS4 RHEX RIPK4 RPL11 RPL12 RPL14 RPL22L1 RPL31 RRAD RTL9 SAA1 SAT2
SCEL SELL SERPINA6 SERPINB11 SFTA2 SIDT1 SIX3 SIX6 SLC15A5 SLC16A6 SLC22A13 SLC22A16 SLC26A4 SLC39A12 SLC46A2 SLC5A11 SLC5A7 SLC9A4 SMAD3 SNAPC5 SP5 SP6 SPDEF SPEGNB SPRR1B
SRMS STRC SYNGR3 SYT5 SYT9 TAFA3 TCF7L1 TCIM TCP11 TDRD1 TEX13A TEX38 TGM1 TGM5 TMA7B TMC2 TMC3 TMC8 TMEM39A TMIGD2 TNFRSF9 TPPP3 TREH TRIM7 TRIP10
TRPM1 TSHR TUBA3C UBP1 ULK1 UNC45B UTS2R VAMP3 WFDC6 ZBED8 ZFAND4 ZNF575 ZNF703
